Organism: Homo sapiens
Source: DSigDB
Evidence: expression signature from Connectivity Map microarrays

Down in HL60 cells (10):
CCR2, CYP1B1, FUCA1, GPR183, MIR124-1, MIR124-1HG, NCF1C, NFE2, SERPINB2, TIPARP

Up in HL60 cells (10):
ST20, DUSP4, DNAJB9, FAM114A1, ABCF2, N4BP2L2, TRIB2, ME1, LOC157562, NQO1

Down in MCF7 cells (2):
VAV3, CYP1B1

Up in MCF7 cells (6):
AREG EGR3 MAFF MT1F MT1H MT1X

Down in PC3 cells (3):
- ZNF652 (zinc finger protein 652)
- ATM (ATM serine/threonine kinase)
- CYP1B1 (cytochrome P450 family 1 subfamily B member 1)

Up in PC3 cells (1):
CXCL6

Compound: kaempferol
